# PAK2

Organism: Homo sapiens
Source: Harmonizome dataset LINCS L1000 CMAP CRISPR Knockout Consensus Signatures
Set type: gene perturbation
Association: gene-gene associations by differential expression of gene A following perturbation of gene B
Measurement: gene expression by L1000 assay

p21 protein (Cdc42/Rac)-activated kinase 2. The p21 activated kinases (PAK) are critical effectors that link Rho GTPases to cytoskeleton reorganization and nuclear signaling. The PAK proteins are a family of serine/threonine kinases that serve as targets for the small GTP binding proteins, CDC42 and RAC1, and have been implicated in a wide range of biological activities. The protein encoded by this gene is activated by proteolytic cleavage during caspase-mediated apoptosis, and may play a role in regulating the apoptotic events in the dying cell. [provided by RefSeq, Jul 2008] (NCBI Entrez Gene Database, 5062)

Increased expression (250):
ZW10 PTGIS THBS1 SPARC COLEC12 PAPSS2 ADH1B SCNN1A THBS2 SERPINB6 STK10 ALDH1A3 ERAP2 OXA1L SRPX DIPK1A TRIB2 NDRG4 TIMP3 EFEMP1 C7 SPON1 AEBP1 LAMB1 MOXD1
COMP PLAT AHNAK2 PRKCA C1RL COG7 ACTA2 MAL BPHL CCNB1 GATA6 AUTS2 COL10A1 LAMP5 ECM1 MUC5B S100A10 RAI14 LTBP2 MMP10 SFRP4 TMEM100 FGFBP1 GMDS DKK3
PLLP CCN2 OLFML2A BAMBI MEIS1 DDX42 ALDH3B1 IGFBP2 MSLN SDC1 FBLN5 CFI MIA MYH10 GJA1 SORBS1 HEATR1 TUBA1A GSTA4 AMACR HCLS1 S100A2 FERMT1 PCTP SUGCT
COL11A1 GLO1 TUBB2A FXN GAS1 ZFP36L2 ABCA8 EPYC SLC44A4 SMAD3 PODXL VCAN SLIT1 CRIP1 CHST15 IKBKE HTR2B TNS3 FMO2 PTCH1 CEACAM5 BHLHE41 NR2F1 DPYSL3 SORL1
PTGER2 CLEC2B C1QTNF3 SRSF5 CIAPIN1 DAPK1 LRRC32 BLMH TRIM22 EYA2 TCN1 CELSR1 TFF1 ADA CYP27A1 SRC CHEK1 OAS2 CYB561 DCHS1 LMCD1 PCYOX1L CBFB ASRGL1 LTA4H
PRR5 TKTL1 COPS7A RAB11FIP1 TYRP1 MXRA7 PHLDA1 MUC16 PDGFRA MEN1 CTNNB1 PPFIBP1 LAMA4 SYNPO PLP1 HSPA12A TPM2 SASH3 FXYD6 PXDN SH3TC1 ATP10A NETO2 SMAD6 UCHL1
NEDD9 F2R GOT2 NPR3 ADGRG6 SIRT3 XPO7 KAT6A ZFHX4 ATP10B NEK9 INSM1 HOXA5 PDZD2 MEG3 IRF6 KRT13 IGFBP6 CD93 TM7SF3 EIF3F NSG1 LEFTY1 UNG MLPH
ABLIM1 HEY1 RGS4 CILP APH1A LGALS3BP SPOCK2 LPXN BAALC GALNT6 SNCA PDGFD MECOM SFTPC NCOR2 EDNRB LIG1 ATP2A2 DERA CDC42BPA PNMA2 ARL4C RFTN1 SEPTIN9 ADCY7
TSPAN8 KCTD12 PCSK1 EMP1 IL1RAP KRT6A FASTKD5 PI3 YLPM1 LDB2 EHD3 PBX1 NDNF ALDH9A1 TSPAN1 RARRES1 PRELP GPM6B TCIM RPS6KA1 SMC6 PTPRN2 CASP2 ANOS1 SRPX2
VPREB1 PALLD MAPK1IP1L MN1 CDH11 SST RCAN1 GPRC5A RHOA XRCC6 SLC25A1 LAMC2 OLR1 KLF6 TCF21 PSMB8 LAMP3 PEX11B PPP2R1B CH25H GALNT14 MEIS2 CASP7 ALDH5A1 FCN3

Decreased expression (249):
CA2 MAGEA3 SLC38A1 TMEM158 HHEX ASNS CLU CHI3L1 MNDA MS4A3 TBC1D9 G0S2 CHST2 CXCL9 DNAJA3 NIBAN1 CXCL13 KRT23 LSM5 BRD4 CLC HBD HCRT FGFR2 TSPO
TIMM9 S100A8 RNF6 PERP MT1G CD40 GNG11 MT1F ENTPD1 MT1M ZNF91 LY96 CPVL RAP1GAP PFDN4 CLGN ZBTB16 REEP5 DEFA4 TMEM106B NIT1 PHACTR2 FTH1 TMEM87A TPD52L1
ZNF148 HSPA1A DPM3 RNASE2 S100A9 MT1X CST3 CITED2 CHI3L2 ALOX5 MAN2A1 COXFA4 ZBTB38 AIM2 TRIB3 CHAC1 RWDD1 CSRP3 TENT5A CCL19 HSPA13 IGFBP1 STC2 SLC38A2 UCP2
H1-2 BID H2BC9 ALG5 SLC30A1 CTSG RAB32 NUCB2 ALAS2 DUSP5 SOCS1 PLOD2 SCAND1 TMEM126B APOD CKS2 CAPG CDC34 BUD31 NUP58 PLPP3 MT1H ELANE KCNJ16 BDNF
CD55 CTSL F13A1 MAFB COX7B ENPP1 LST1 ARNT2 CAV2 ACYP2 TNFAIP8 SAMSN1 SLC31A2 ACSL1 FGL2 S100A12 SGK1 GTPBP8 AZGP1 LGALS3 FZD6 CLDN1 MICU2 ZNF43 ATP6V0B
SNX13 EPS8 CPE WSB1 ZBTB18 CCL2 POP7 TNFAIP6 ZNF430 MT1E ST18 ZMYM2 SLC39A6 RPS17 CHIC2 CYP1B1 WTAP BANK1 SNAP23 CSTA ANKRD11 GLRX2 MYL4 MT1HL1 BSG
BLVRB HLA-DOB SLC24A3 TMEM14B FPR1 MMP9 BCL2L1 GPR37 BASP1 NDUFB6 ATP5IF1 PF4 SDF4 SLC7A8 LRP8 CAV1 PELO TEX30 YAP1 RNF115 BBX SELENOP MAOA GOLGA8A LGALS2
MED28 PDGFC CDKN1A SEC62 RAP2A WDR45 ARL4A ADAM9 TAX1BP1 TSC22D1 COX17 TBL1X DHDDS CCL8 WDR13 NUPR1 SH3BGRL USP15 DCLK1 SEC61G GCLM ATP6V0A1 ORC1 SLC19A2 AHSP
H2AC8 TMED5 MGAM CCL4 ECI1 SEPHS2 MBTPS1 CHN1 ZNF580 G6PD HOXA10 IFT25 GLA SPTSSA MAGEA12 KYAT3 SSX1 METTL5 TFPI CITED1 GRN SPTAN1 HTATIP2 SLC3A2 LTF
GGH PDPK1 HNMT VTCN1 ORC4 EEF1E1 CEACAM8 TMEM45A C1QB PPBP BBIP1 GNA11 PLIN2 GMPR APOBEC3B FASTKD3 CAPZA2 ABHD3 ATP5MG AURKAIP1 GMFG H2AC6 CTSH PSPC1

Link: https://ncbi.nlm.nih.gov/gene/5062
